CRCGN013_HEPG2_24H:K08
Homo sapiens, Harmonizome dataset Carcinogenome Chemical Perturbation Carcinogenicity Signatures

vorinostat 10.01 um perturbation at 24 h in HEPG2 (Carcinogenome)

Set type: small molecule perturbation
Association: gene-small molecule perturbation associations by differential expression of gene following small molecule perturbation
Measurement: gene expression by L1000 assay

Increased expression (868):
ALDOC, ST3GAL5, MCOLN1, DNM1, CDPF1, TBC1D10C, H2BC21, STX1A, ZDHHC6, FOXO4, PTPN1, PLA2G15, H2BC12, POLD4, TAC4, HMG20B, GNAI2, STIMATE, LGMN, STXBP1, HSPA1A, PIK3R4, CCND3, LSR, DFFA,
ARFIP2, TIMP2, DNAJB2, ALAS1, CARMIL1, ZFP36, FCHO1, SKIC2, MALT1, ABCF3, TMCO1, ADRB2, NIT1, EGR1, SSBP2, TMEM50A, CGRRF1, EPN2, FOS, UBE2L6, SLC25A4, ABCC5, CCDC92, DNAJB1, RPS6KB2,
CCNA1, AMDHD2, RAB11FIP1, PDE6D, NOTCH1, BCL7B, TERF2IP, BAD, PPARD, PIK3R3, ATG2A, HMOX1, PPP1R13B, CALM3, RBBP5, CAB39, LRP10, H1-2, CLEC16A, STAT1, PBXIP1, MNAT1, COG7, TCEA2, H2BC5,
H2AC6, TIPARP, ANO10, RTN2, H2BC9, NOSIP, HSPA1B, DUSP6, RAB21, GTF2A2, GRN, CYTH1, GET1, PRR15L, SLC2A6, INTS3, SPSB3, GOLGA7, ARHGEF18, SNAP29, GPN3, RMC1, SMIM44, CIAO3, ACTR6,
YJU2B, ADGRL1, CNPY4, UNC93B1, KDM3A, CASP9, SPEG, SETD3, RUBCN, SCYL3, RCOR1, ZBTB48, HAT1, H2BC4, CDK2AP2, LRPAP1, GCDH, KHDC4, GPR137B, SLC8B1, ARL3, BNIP3L, TNFSF12, SLC10A3, CLPTM1,
KCTD5, ATP6V1D, HERPUD1, FGD6, GLCE, MLLT11, VAMP4, PIAS3, FBXO46, PIP5K1C, DYRK3, HPS5, ROGDI, PI4K2A, USP20, AHDC1, ASB6, CALCOCO1, SLC25A44, EFCAB14, PLCH2, UBE3C, ATP10D, DPH2, GOLGB1,
COG2, APBB1, SIGIRR, DSE, ATP6V1E1, CD9, IQGAP1, PEX11B, ID2, SOX15, PRUNE1, CHMP1A, SYP, WDR47, WDR19, CCDC28A, NUDT9, BORCS6, CREG1, DHDDS, UPF2, TYW2, NFS1, CNNM4, GSDMB,
PAOX, TUBB4A, GSTP1, P4HTM, RSU1, RND1, MRNIP, BMPR2, ANAPC2, GNA11, YPEL5, PAIP2B, WDR44, CTR9, ABHD4, GFOD1, GABARAPL2, KIF5C, LAMC3, C2CD3, AARS1, LAGE3, MAP7, MADD, DOHH,
IGFBP3, TRIM62, H2AC7, GDI1, TNFSF9, IZUMO4, PRPF18, ZFTRAF1, GAL3ST4, RASA4, TOP6BL, MARK4, TUFT1, ABHD8, ZDHHC11B, HECTD3, SHC1, SDK2, POLR1A, CAND2, PRKCD, SYNE2, IFI6, NFKBIL1, TRAFD1,
TUBA4A, TRPS1, NR1H2, ADAM10, MAP3K3, XAB2, MARCHF2, PRR14, ABHD6, HINFP, SCPEP1, GET3, CAP1, ZNF324, ABCG1, NRBF2, CLBA1, UBE2W, STX5, SQSTM1, ANKS1A, UBXN1, TLE6, OTUD3, AKAP8L,
ADIPOR1, LSM1, ENPP4, CCDC25, ZNF212, LTBP4, PICK1, GPR162, TRAPPC6A, PHKG2, ICAM5, CSRNP2, CYB5R1, H2AC19, MAGEB2, FASTKD5, PRR13, DHX16, NPDC1, ZNF500, TNRC6B, HDAC5, KCTD17, PWWP3A, CBR1,
PLA2G7, PLPPR2, CYCS, MN1, ATOSB, TSPYL2, ODF2, SBDS, TAF1C, GM2A, NTRK1, GNG7, NECAP2, DPF1, SEMA6C, BICRA, TREM2, GIPC1, UBTD1, CITED2, AGER, DYNC2I1, CACTIN, NLGN3, AAMDC,
CALHM2, ARHGAP25, SAP130, UBN1, CD81, CIRSR, GMCL1, KIAA1614, GNS, VAMP7, ELAVL3, TMEM41B, PLCB3, NME7, FBXO2, KDM5A, BAMBI, MAST3, CHERP, PLEKHO2, TTBK2, HLA-DRA, MAPRE3, IQCC, SNIP1,
ESS2, GPATCH2L, LIAS, MSH5, CCDC71, FIG4, KCTD13, ROM1, SAP25, TESK2, TMEM184B, DZANK1, CBX4, LIG4, TM7SF2, RABGEF1, SLC24A3, TP53BP1, MEF2D, ZFC3H1, DKKL1, CDKN1C, IL11RA, SDF2, ACOT8,
UNC13A, RNF25, PPP2R5B, ULK1, CDKN2D, RAB3A, AAGAB, GRWD1, IER2, TEX2, ZKSCAN5, RSF1, ADRA2B, ULBP2, WIPF2, SAFB2, TBXA2R, TKTL1, ATP6V0C, ELL, NDRG4, MICU1, EDC4, INTS5, NDUFV1,
SMG6, OSTF1, OGA, SLC46A3, ATG4B, NPL, PARD6A, ZCCHC14, TNFRSF13B, DMPK, HECA, LDHC, PHF1, CATSPER2, ANKZF1, GCC1, RAB4A, H2AC25, STUB1, FABP3, FOXO3, DAPK3, H1-10, SYNGAP1, NDRG1,
ADGRE2, GBA1, CYB5R5, SAP30L, HPSE, TM6SF1, GNB5, NCOA3, CBX7, SH2B1, TUSC2, IFT38, IFT27, ACP5, GTF2F1, CHMP5, CDK11A, ZNF14, TEX14, UFD1, TCF15, SLC9A1, BAHD1, NPC1, KATNIP,
PFKM, SIN3B, CORO1A, PPP1R16B, SYN1, EHBP1L1, DRAP1, BTG2, ATP1B2, CD180, SLC22A17, ZNF34, ARMCX5-GPRASP2, CALM1, ZNF224, CSRP1, SLC17A7, IRF3, IGHMBP2, ATP6V1C1, TSPYL5, RBKS, NTSR1, STK38L, NDNF,
PARP6, MBD1, RECQL4, ZNF768, AAMP, LMF1, CSNK1G1, PIAS1, PNPLA6, IL18BP, SMPD1, DHX29, UNC45A, JUP, ECE1, BBS4, FRS2, IDH3A, MBOAT7, ARF3, SUSD4, TOR1B, EMD, TEAD3, UBXN7,
PKD1, RUSC2, COLQ, FAM131A, ZNF205, RASA4B, USB1, THEMIS2, WNT11, LTA4H, ATP6V0A1, HPGDS, HDAC4, TUBG2, RPS6KA5, ARAP1, MAGEH1, MXI1, MON1B, CACNA2D2, DSTN, KLHL26, SIRT7, TSG101, TPST2,
RB1, FBXO3, SERTAD3, MACO1, SCGB1A1, TMEM127, KLHL7, MEGF8, MAPK3, SMIM29, YY1AP1, POLG2, COG4, STAT3, EMX2, UQCRH, ISG20L2, ETV6, H2AC11, PRKCB, SYF2, HOOK2, ACOT7, CEP131, TRIM23,
CDK20, CPM, RAB8B, KATNA1, CYP11B2, RER1, PLK3, RNF40, DNAJB5, TRIM68, FAM3A, RPS6KA2, PEX11A, RUNDC3A, CDR2L, BUD31, CCL3L3, TXNL4B, RAB6B, WHRN, NXPH4, FURIN, RGPD1, CRNKL1, AMN,
RB1CC1, FUCA1, SHARPIN, LIN37, SMTN, TRAPPC14, PPFIA3, PCYOX1L, TNFSF10, HELZ, SENP2, TTLL3, ZER1, CPT2, PDCD1, DMAP1, MVP, PFKFB3, IGSF6, ZNF646, DHX40, IRF9, MTCH1, MECP2, RIC8A,
TMEM40, ATP6V1H, IFT140, PALM, VAMP1, ARHGAP8, SMARCD2, VWA5A, ZBTB22, PRKAG2, APH1B, TMEM50B, KIAA0319, FERRY3, SMARCD3, TSEN34, UBL5, ERCC6, MYT1, HCFC2, FOLR3, DNM2, GNL1, TECPR2, DOK7,
CRIP2, SIRPA, STX7, ZNF696, NPHP4, TMEM183A, DRC11, ZNF45, ADO, PMP22, LMBR1L, C6orf89, MTOR, MTERF3, TMEM59L, LSM14B, ALKBH4, HSPA2, SGSM3, KIAA0930, TBP, TUT1, NEFH, NDUFB3, POP5,
WBP2, TSPAN3, ARL4C, IRF7, ELMO3, ABCA3, NCAPD2, CALCOCO2, GOLGA2, NACAD, EML1, PPP1CA, VIPAS39, CDC40, ATP6V0D1, ASTE1, OAT, TBC1D31, FUZ, MYLIP, CAMK1D, NFKBIE, CDC37, CYP2A13, WIPI2,
RTF2, AP5Z1, PITPNM1, DCAF6, MACF1, BIN3, CEP70, WDTC1, SRRM5, PXMP4, BCCIP, ERCC2, FBLN5, MFAP4, LOC127933115, PEX3, ATG2B, STK38, ARHGEF3, MAP2K1, CHMP1B, CDK7, SZT2, BAG3, PGM5,
TIAM1, IL1B, MYO5A, KLHL24, ATP6V0B, KAT6B, MUC3B, EFHC1, SLC6A7, UBQLN2, MEGF6, CYP17A1, KBTBD4, NAB2, PRKCZ, SLC35A3, POM121, COL21A1, BBS7, NUCB1, AKR7A2, POU2F1, SH3BP5, ZDHHC13, SEC24C,
FOXC1, CD300A, ASB1, TRIM45, TOGARAM1, RASL11B, HS3ST2, ADRA2C, IDUA, EBNA1BP2, KANK3, DNASE2, ZNG1A, MKLN1, TJP3, SEPHS2, APBB3, ZSWIM8, CUL9, EZR, NDUFB5, KHDC1L, GDPD5, PMM1, RRAS,
TPD52L1, OSBPL2, PSMD13, HERC1, OPLAH, PLXNB3, TCFL5, MAF, CSPP1, UBE2S, NUCB2, TOMM40, VAMP2, MAML1, HLA-E, COPB2, SFTPC, FANCE, SSH3, LDHB, SETD1A, ABCA7, OSTM1, SCNN1B, TDRKH,
TCAP, PHF20L1, PLP2, AKAP3, STARD3, PIGH, GATA2, IRAK4, SPTLC2, CYTH3, ZMIZ2, REL, FAAP20, ZMYM1, EFNA3, TRIM37, SLC34A2, CUL2, OSR2, SNPH, DAG1, MTMR14, WDR37, DNAAF8, CCDC85B,
ZNF444, ZNF7, PNKP, CYTH2, MMUT, KIF17, PIM2, HERC5, ZNF609, CSDC2, TMEM121, SLC25A28, RUNX3, NYNRIN, RERE, CYP21A2, ZNF79, HRH3, PLA2G4A, OGFOD2, LSG1, RAB29, HDAC7, TES, AVPI1,
GCC2, TAOK2, TBC1D15, GIT1, HABP4, RAB11FIP5, ADGRG2, TMEM59, TSPAN9, ORC4, SYT12, NAPSA, SCRN3, MAPK8IP2, HSD17B14, EID1, NALF1, ZNF184, SH3GL3, DNAJC3, RETREG2, GNA12, ANKRD12, RGS10, NLRP2,
SUMO1, TSHZ2, ECD, RAB4B, DGCR2, GADD45B, GDAP2, LDB2, PIK3CA, BRF2, RHOT2, GSTM2, HPCAL4, FBXL12, BBS10, IRF8, MICB, PIAS4, METTL2A, HABP2, CD53, PPP1R10, ZMAT3, RAP1B, OSER1,
GIN1, REPS2, IP6K1, CCS, SFTPB, ACE, FAM50B, TMUB2, ZNF304, BCAS4, SPAG9, MMP1, PPP2R5A, TSPAN13, WHR1, YIPF1, ATG101, UBE2Q1

Decreased expression (682):
HMGA2 ETFB SLC5A6 PCCB PLOD3 ADI1 KEAP1 GDF15 CRYZ CCDC86 TIMM9 TLCD3A CDK4 MYC TCERG1 RPIA FHL2 PGM1 DSG2 FOSL1 PCBD1 PSMG1 CDKN1B SLC35F2 UBE2C
DCTD SLC7A5 NFKBIA CD320 TRIB3 CNDP2 STAP2 PLK1 SUV39H1 ISOC1 CCNA2 FAIM AURKB ECH1 FIS1 B4GAT1 PPP2R3C ENOPH1 PROS1 TARBP1 MRPS16 PCK2 SLC25A13 FBXO7 ITGB5
TNFRSF21 TATDN2 MAPK13 IGF2BP2 LSM6 HMGCS1 PYCR1 SPAG7 LRRC41 PLEKHJ1 POLE2 SQOR RAP1GAP TMEM109 DHRS7 PGAM4 POLR2I ZW10 TCTN1 SOAT2 TSPAN4 FXN BDH1 SENP6 MICALL1
TMEM97 GLOD4 DERA ACOD1 DECR1 NNT SYPL1 PAICS TPM1 ITIH2 ASPSCR1 NETO2 PUF60 ERBB3 S100A4 PSMB10 PPARG ZNF274 LPGAT1 MGST2 SACM1L EXOSC8 APOA2 CDK6 TSPAN6
GNPDA1 GTPBP8 VDAC1 AGMAT ANXA7 IBTK ANKRD10 HSPB1 CTPS2 PSMA3 TIMCC PMF1-BGLAP MRPL19 ASGR2 NUP85 TP53 NSMAF HDAC2 CDK1 MRPL12 CASP7 IFRD2 ACOT2 NRIP1 APOH
IGFBP1 MYLK PYGL GTPBP6 C5 UBE2E3 CPNE2 AHSG LOC124907782 A1CF USP22 GAS2 IDE FOXM1 CRTAP SCCPDH CCNB1 NUP54 TLE1 TOR1A GPHN FOXA2 GNAS IPO5 ARSL
OXA1L LYRM1 AMBP EEF1AKMT3 PTPN3 ICAM3 CHEK1 MRPS7 IL4R ALDH5A1 PECR ZBED1 TOP2A PIGP TEAD4 HPD ZMYND11 ASB9 MRPS2 PDIA5 NDUFB2 NCK2 SRMS MELK ORM2
HEBP1 S100A9 ITFG1 CD99 ECI2 PON2 SPTAN1 PARP2 ABCE1 ATF5 ATIC NR2F6 PHF2 MZT2A TSKU FBF1 SSUH2 LMNB1 SINHCAF BNIP3 UTP20 CYP7A1 CARS2 PPIC SHMT2
SEC23A RBFA RIOX2 ITGAE MTHFD1 CPB2 SKA1 SLC25A46 NIT2 NME1 NFE2L2 GALE MAPK1IP1L MMP8 TMED5 PDLIM1 NEK3 MZT2B HSPD1 CAPN15 WDR77 APOB FGFR4 MORC3 NID2
RRP12 RBM7 SCRN1 MEX3C MCF2L DUS1L FAM216A MRPL3 PFKL ANXA6 ERO1A SERPINC1 RCN1 PFAS MAD2L1 RBX1 TF TM9SF3 SNX17 DCPS SPDEF LGR5 ALDH18A1 MXRA8 CA5A
POLR3D QPRT CCT7 PTER MPDU1 NCAPH COL18A1 FCN1 NDUFAF4 AIMP2 MRPL23 STK25 AKR1D1 USP13 PUS1 MSANTD2 MBNL3 UFC1 SMAGP ELOVL2 SPATA20 RAN UBA2 TIMM13 EIF2B4
CASD1 FAM169A PGLS NDUFB4 SNRPA DCK CDT1 SARS2 VIL1 RFC3 DNPH1 ADORA2B KYAT3 HACD3 DEPDC1 MYBL2 MATN3 CDC25A CCND1 REEP5 APOA1 MTARC1 SUMO4 RRS1 HAS2
HLF ASCC3 GSTO1 HOXB9 CLDN1 PKIG SLC35B1 TSEN2 MAP4K4 CCL15 FOXRED2 RPS6KA3 SLC20A1 MTR ATP7B ANP32B S100A13 TNIP1 CCNB2 SLC2A1 SERPIND1 APOBEC3A_B WDR12 RPH3AL HADH
DARS1 TPGS2 CMPK1 BAZ1A HGD MBL2 NLE1 DEK ENOSF1 OGFOD3 NEIL3 ALX1 SRPK1 SREK1 F5 SERPINA7 ACADM MTF2 GAR1 AGA PSAT1 RRAGA KIF11 ADGRA3 WASHC4
GNG5 FBXO5 LAMC1 CHD1L BIRC5 ACOT9 DDAH1 UPB1 EML4 SPRY2 CCL16 HJURP GPR35 STAT5B ZBTB38 TIMELESS SUCLG2 SLC43A1 ZZZ3 AK6 NID1 ACSS3 TFDP1 IARS1 NOP14
PXMP2 MRPS33 RWDD2B KIF4A GCFC2 MRPL58 ANAPC1 LOC124907012 SERPINA1 CZIB SYNCRIP SMYD5 TET3 CTDNEP1 HSD17B11 SLC2A2 TTF2 PLOD2 TGFBR2 RNF144A SDC2 CDCA3 TTR ARGLU1 PDCD5
GLRX RELN KPNA3 ITGA2 SLC25A10 HACD1 QTRT1 SIGMAR1 PTS MYO19 IL36G PNRC2 PROSER1 ASGR1 NOX1 SLC7A1 TTC19 COA3 COMMD10 GTSE1 ABHD14A SERPINF1 PNO1 NIPSNAP1 SETMAR
PFKFB1 PLEK2 TNN ABCC6 SORD SMN2 PARP4 METTL1 PPP1R8 CKAP4 SMAD3 RPL3L APOM CCR8 ACY1 PCBP1 USP11 EHHADH CNIH1 THOC1 HMGB2 HMMR SSBP1 CLN6 EPS8L3
IFNGR2 SIAH2 HMGB1 CHPT1 CCNJ PUM3 LANCL2 VAV3 APRT SERPINA10 MRPL42 NUBP2 PIMREG UBE2E1 TMEM147 F9 PSMC6 MRPL24 ABCG5 NUP88 CCT5 P4HA2 RGS5 CASC3 CEBPA
HEATR1 ACSL6 SHCBP1 UGT2B10 GYG2 RBP4 HNRNPA3 DPM2 VGLL4 GART SMYD2 SPIN2B NSD2 TMEM43 TRIM58 AVEN MTMR2 DDX56 DEAF1 DPP3 REG3A GNG4 MANEA TPX2 CTPS1
COPZ2 RBMX TRMT13 EIF3J TIA1 BIRC2 IRAK1 ABCB4 S100A10 STOML2 TRMT11 MCM5 RNF128 PRL LYZ BPNT1 C8A EMP3 GFPT1 MBNL1 HOXA5 ELAVL2 PROX1 CFHR3 BYSL
HMBS MLH1 SLC25A24 HOXB7 MRPL39 NFKB1 CNPY2 YAP1 GBE1 HNRNPDL PUS7 C1QBP LAMB1 URB2 INPP1 ADSS2 PLP1 DLGAP5 SPC25 ATP5MC1 PPRC1 SLC6A11 NENF FABP1 VARS1
CTSL NLRX1 KCMF1 CAPNS1 CCDC59 MAT1A RPL10L FERMT1 GLMN DKK1 SRSF7 SGSH SCAF8 ARHGEF10L SLC35G2 HDDC2 STX17 RALGPS2 SGK3 SMARCB1 OTUD4 GPA33 UGT8 NOP16 MAGED4B
TCEAL4 GPN1 ANKRD17 GINS2 SMCO4 LRRC61 KANK1 GPX2 URM1 HPN SEPTIN8 SAA4 GATA4 ALG5 AZGP1 CA9 DAZAP1 MAK16 CLUH PHGDH ROCK2 SH2D1A SRSF2 LAD1 NDUFC1
CERS2 ATP5ME CEBPG CYREN STC2 PSMA1 RABEPK ABCC2 PHKA1 SLC30A10 TXLNG ESD CFI ARPC3 HBQ1 UBXN8 LSM7 SLURP1 FST TFF1 EREG RHBG NME4 SERPINF2 PSMD7
PARVB CHAF1B MARCKSL1 HNRNPD HTR1F DMAC2L WDR43 SULT2A1 HPR KIF15 PDZK1 HNRNPA2B1 CHURC1-FNTB CENPX YTHDF2 ANKRD44 RHOBTB3 PLSCR1 HEATR3 ASXL2 ATRAID GSTK1 RNF43 EGF MYBBP1A
RPL36AL CYP2J2 STAT5A ACADVL ZFP69B SLC37A4 SOX4 CUL4A MSMO1 ZHX2 KLHL29 ZNF236 SLC25A6 ENTPD6 THBS4 CLEC11A PUM2 B4GALT6 SUPT3H ALDH1L1 KCTD15 ANGPTL8 NIPSNAP2 GJD2 SOX5
GTF2IRD1 LRRC40 RCC1L CDK5R1 ARR3 LRP12 NUDT15
